Organism: Homo sapiens
Source: Harmonizome dataset CM4AI KOLF21J CRISPRi Gene Perturbation Atlas
Set type: gene perturbation
Association: gene-gene perturbation associations by differential expression of gene A following perturbation of gene B
Measurement: gene expression by RNA-seq

Increased expression (316):
SGPP2, DNAJC5G, TSPAN8, CORIN, ARMC5, MUC16, MAGEA4, GNAT2, RAB3IL1, NLRP1, RASGRP4, PTAFR, PDE1C, NTNG2, FLT3LG, C17orf78, SLC16A8, OR10A3, CLIP4, SAPCD1, IHO1, TNN, PLEKHG4, H3-7, MPIG6B,
CFAP74, SPTB, RNASE1, SLC6A3, CBY3, LRRC26, TSSK3, MEIS2, FAM167B, NR1H4, C8orf48, ADTRP, RAI2, RUNDC3A, CELF6, SPINK4, NXPH3, LRRC61, MUC1, WNT3A, SSTR1, CHRND, ADAMTS9, SERPINE1, PROKR2,
DEGS2, CA7, OXCT2, PSCA, TTLL8, PRSS35, C8orf74, YY2, GNG13, COL15A1, HYPK, PRDM13, PRDM12, CAPS, BMP3, TDRD1, C1orf146, PROB1, OR2AG1, CORT, PAX4, MFAP4, C19orf38, LYNX1, SERF1A,
GFI1, TRPV3, GADL1, SFTPB, PTGER1, PGBD4, CIMIP4, AVPR1A, PNLIPRP2, DNAAF1, TMIGD1, CYP2C8, TRIM34, TMEM40, RDH8, EMILIN2, RAB36, LY6H, PRDM6, DLK1, RAG2, LINGO3, GOLGA6L7, PRRT1B, CIMAP1B,
ZNF593OS, INSYN1, SERTM2, TMEM272, AKR1C8, DNAAF6, TENT5D, CHCT1, DUSP29, GPRASP3, STING1, GPR88, PLEK2, BLNK, PRB3, KLHL33, SLC35D3, LIPF, LBHD1, PLCXD3, ZNF99, SLC22A14, NTRK1, SRL, TMPRSS11E,
UPK3A, EGFLAM, RHOXF2, MAGEB1, TNFRSF18, PLD4, TMEM179, GJD3, PRR4, NPFF, FAM186A, OR2L2, SLC9A2, MIA, KCNAB3, CXCL14, ACTA1, AMBP, ZCCHC3, C10orf95, STAB1, CTSS, CABP5, PRSS38, EBF4,
FNDC9, AKR1B15, SMAD9, ZNF703, OR56A3, BLID, TBPL2, SCN1B, CSF1R, CTSO, CLCNKA, LY6G5C, TRPM8, LAMP5, SLITRK6, ACKR3, FLRT3, ALDH1L1, EXTL1, PRPH2, JSRP1, KAZALD1, MESP2, KCNF1, CDH12,
CD248, IL1A, IL11, ALDH3B2, GABRR3, SMIM24, DCLK3, NANOGNB, EFCAB8, SV2B, SIGLEC15, TPPP2, RBM24, CYP2C18, VNN2, CRYBA4, CLRN2, CEL, MROH7, RIBC2, SOX30, BTBD19, PCSK1, FAM151A, CYP17A1,
WNT10A, ELL3, CRTAM, C2orf81, LAMB4, MADCAM1, FGF7, ERAP2, TECTA, GALNTL5, CCDC170, GYS2, LDHC, VMO1, NMUR1, TMEM255A, HIC1, TTC22, BLOC1S3, ACADS, CDC42EP5, ANKRD30B, SGMS2, GPR149, TMEM88,
FAIM2, LY6G6D, LPO, NYX, DNAH8, ANXA1, TGM5, RGPD5, EIF3CL, KCNA2, PCDHAC1, ADCY4, SLC25A28, IRX3, ADCY10, LKAAEAR1, ALDH1A2, SPG7, H2BC11, BOLA2B, MALRD1, ENKUR, PP2D1, SPAG17, RCC2,
FLACC1, TRAF3, TSG101, SLCO2A1, NIPAL3, KDM1A, NAA10, RABGGTB, CTPS2, RAB33A, USP11, HNRNPH1, ODC1, ANGPT2, RRM2, SHTN1, KHDC4, INTS5, MGAT4C, ADCY2, CCDC184, FCRLB, ATF4, STBD1, CIART,
HAPLN2, INSR, STAT1, DRC1, CHRNA10, ST8SIA2, NXT1, CSTF2, SETD2, PCDH1, STXBP2, CDK5RAP2, HTT, TSC22D2, CYYR1, ASH2L, OTUD7B, UPF2, WRNIP1, PPP1R8, PDPK1, ARRB2, TM9SF1, MAP3K20, OSBPL10,
ZFR2, CEP128, SH3BP4, ZNF226, PCBP1, DNAJA1, ARL4C, MPV17L2, RNMT, CRIP3, CFLAR, DGUOK, TRRAP, CALN1, DNMT3A, PPP1R11

Decreased expression (152):
NPIPB11, DNAJB2, FRRS1L, PURA, GPR157, RPL34, ZNF557, KLRB1, PLEKHB1, NPY5R, KRAS, HBA1, SLC16A11, MRAP, GMNC, HIPK4, MRO, COL5A3, KANK4, NAP1L5, AMDHD1, TNS2, ANGPTL4, ZNF408, DEAF1,
ETV7, AKR1C3, ENTPD2, HCLS1, RNF181, RIBC1, RBPJL, RASD2, MYH2, DENND2D, ZNF527, ZNF837, ITPRID1, SIDT1, ZNF572, PYGO1, LTBP3, MYO3A, NYAP1, C2orf42, KCNS1, BST1, MTERF2, SOX21, ACOT6,
SMAGP, CARM1, PRKAB1, HRH2, SIAH1, LRRC34, ZNF473, OSBP2, RPS14, EXOC8, GOLGA8A, RASSF2, MEGF10-DT, TRIM3, ONECUT1, KLK10, SPICP3, NCBP2, ITGA4, ESRRB, VIPR1, FGF12, ARL8A, ACBD5, CARD10,
ATG3, TMED3, B4GAT1, EFNB3, CDCP1, PRXL2A, MRPL32, ZNF239, ANKMY2, SYT7, DENND1C, ACTN3, SCLY, PIEZO2, RHOH, ERP44, REST, E2F1, VIRMA, SFT2D2, NANP, RPS2, ADAMTS20, PIKFYVE, UFC1,
ANK1, PIGA, DNMT3B, OPTN, ARL17A, CDA, SKP2, NALF2, UBQLN4, TMEM37, CAMKMT, IFITM1, FNTA, SEL1L3, CNKSR3, UBE2I, IFITM2, USP34, SLC4A7, LDHB, TDRP, GPR39, IL3RA, FAM78B, DCTN4,
AMER1, TMEM167B, CCDC112, TPRKB, ADAMTSL3, DDOST, RPL10, CHCHD3, TM9SF2, POLQ, SAP30BP, LINC02610, BBS9, GLCE, COL24A1, USP8, SEPTIN9, DCAKD, CAPN2, GAL3ST4, PLIN5, RHBG, PRSS3, KIAA1614, TRIM58,
BTBD17, MRPS10

Gene list: SRC
SRC proto-oncogene, non-receptor tyrosine kinase. This gene is highly similar to the v-src gene of Rous sarcoma virus. This proto-oncogene may play a role in the regulation of embryonic development and cell growth. The protein encoded by this gene is a tyrosine-protein kinase whose activity can be inhibited by phosphorylation by c-SRC kinase. Mutations in this gene could be involved in the malignant progression of colon cancer. Two transcript variants encoding the same protein have been found for this gene. [provided by RefSeq, Jul 2008] (NCBI Entrez Gene Database, 6714)
